# NS309

Organism: Homo sapiens
Source: Enrichr library Proteomics Drug Atlas 2023
Set type: proteins whose abundance changes after treatment with a compound
Resource: https://www.nature.com/articles/s41587-022-01539-0

Up-regulated or higher (145):
- AAMDC (adipogenesis associated Mth938 domain containing)
- AASDH (aminoadipate-semialdehyde dehydrogenase)
- ADGRF1 (adhesion G protein-coupled receptor F1)
- ADIRF (adipogenesis regulatory factor)
- ALDH1A1 (aldehyde dehydrogenase 1 family member A1)
- ALDH1A3 (aldehyde dehydrogenase 1 family member A3)
- ALPK3 (alpha kinase 3)
- ARL4C (ARF like GTPase 4C)
- ATG4D (autophagy related 4D cysteine peptidase)
- ATP6V1F (ATPase H+ transporting V1 subunit F)
- B2M (beta-2-microglobulin)
- B4GALT2 (beta-1,4-galactosyltransferase 2)
- BANF1 (barrier to autointegration nuclear assembly factor 1)
- BID (BH3 interacting domain death agonist)
- CCDC15 (coiled-coil domain containing 15)
- CCT3 (chaperonin containing TCP1 subunit 3)
- CD58 (CD58 molecule)
- CEBPA (CCAAT enhancer binding protein alpha)
- CEP72 (centrosomal protein 72)
- CFAP410 (cilia and flagella associated protein 410)
- CKS2 (CDC28 protein kinase regulatory subunit 2)
- CLSPN (claspin)
- COA4 (cytochrome c oxidase assembly factor 4 homolog)
- COA5 (cytochrome c oxidase assembly factor 5)
- COMMD8 (COMM domain containing 8)
- COPRS (coordinator of PRMT5 and differentiation stimulator)
- COX5A (cytochrome c oxidase subunit 5A)
- CYP1A1 (cytochrome P450 family 1 subfamily A member 1)
- DBI (diazepam binding inhibitor, acyl-CoA binding protein)
- DEPDC5 (DEP domain containing 5, GATOR1 subcomplex subunit)
- DLG1 (discs large MAGUK scaffold protein 1)
- DNAH14 (dynein axonemal heavy chain 14)
- DNAH2 (dynein axonemal heavy chain 2)
- DNAH5 (dynein axonemal heavy chain 5)
- DNAJB2 (DnaJ heat shock protein family (Hsp40) member B2)
- DNAL4 (dynein axonemal light chain 4)
- DST (dystonin)
- EHF (ETS homologous factor)
- ENO1 (enolase 1)
- FAM234A (family with sequence similarity 234 member A)
- FAR2 (fatty acyl-CoA reductase 2)
- FRRS1 (ferric chelate reductase 1)
- GAPDH (glyceraldehyde-3-phosphate dehydrogenase)
- GDF15 (growth differentiation factor 15)
- GID8 (GID complex subunit 8 homolog)
- GON7 (GON7 subunit of KEOPS complex)
- GPANK1 (G-patch domain and ankyrin repeats 1)
- GSKIP (GSK3B interacting protein)
- H2AZ1 (H2A.Z variant histone 1)
- HCFC2 (host cell factor C2)
- HIF1A (hypoxia inducible factor 1 subunit alpha)
- HMGCL (3-hydroxy-3-methylglutaryl-CoA lyase)
- HPCAL1 (hippocalcin like 1)
- HSBP1 (heat shock factor binding protein 1)
- HSPA8 (heat shock protein family A (Hsp70) member 8)
- IL6ST (interleukin 6 cytokine family signal transducer)
- INPP5J (inositol polyphosphate-5-phosphatase J)
- IP6K2 (inositol hexakisphosphate kinase 2)
- ITPKA (inositol-trisphosphate 3-kinase A)
- JARID2 (jumonji and AT-rich interaction domain containing 2)
- JMJD8 (jumonji domain containing 8)
- JPT1 (Jupiter microtubule associated homolog 1)
- LGALS1 (galectin 1)
- LGALS3 (galectin 3)
- LMNB2 (lamin B2)
- LOXL2 (lysyl oxidase like 2)
- LRP5 (LDL receptor related protein 5)
- LRRC46 (leucine rich repeat containing 46)
- LRRC58 (leucine rich repeat containing 58)
- MAP3K6 (mitogen-activated protein kinase kinase kinase 6)
- MCRIP1 (MAPK regulated corepressor interacting protein 1)
- MED22 (mediator complex subunit 22)
- MFSD6 (major facilitator superfamily domain containing 6)
- MID1IP1 (MID1 interacting protein 1)
- MIEN1 (migration and invasion enhancer 1)
- MIGA2 (mitoguardin 2)
- MRPL12 (mitochondrial ribosomal protein L12)
- MT1X (metallothionein 1X)
- MTPN (myotrophin)
- MYCBP (MYC binding protein)
- MYH6 (myosin heavy chain 6)
- MYO3A (myosin IIIA)
- NDRG1 (N-myc downstream regulated 1)
- NDUFAB1 (NADH:ubiquinone oxidoreductase subunit AB1)
- NEB (nebulin)
- NENF (neudesin neurotrophic factor)
- NPHP3 (nephrocystin 3)
- NR4A2 (nuclear receptor subfamily 4 group A member 2)
- OBSL1 (obscurin like cytoskeletal adaptor 1)
- OGG1 (8-oxoguanine DNA glycosylase)
- P3H2 (prolyl 3-hydroxylase 2)
- PFDN1 (prefoldin subunit 1)
- PFDN4 (prefoldin subunit 4)
- PFDN5 (prefoldin subunit 5)
- PFDN6 (prefoldin subunit 6)
- PLAAT3 (phospholipase A and acyltransferase 3)
- POMP (proteasome maturation protein)
- PPP1R26 (protein phosphatase 1 regulatory subunit 26)
- PPP1R3D (protein phosphatase 1 regulatory subunit 3D)
- PRIMPOL (primase and DNA directed polymerase)
- PTMS (parathymosin)
- PXDN (peroxidasin)
- RNASEL (ribonuclease L)
- RNF146 (ring finger protein 146)
- RPLP2 (ribosomal protein lateral stalk subunit P2)
- RPS20 (ribosomal protein S20)
- S100A14 (S100 calcium binding protein A14)
- S100A2 (S100 calcium binding protein A2)
- S100A6 (S100 calcium binding protein A6)
- SAMD9 (sterile alpha motif domain containing 9)
- SAXO6 (stabilizer of axonemal microtubules 6)
- SERPINI1 (serpin family I member 1)
- SH3RF2 (SH3 domain containing ring finger 2)
- SLC1A1 (solute carrier family 1 member 1)
- SLC35B3 (solute carrier family 35 member B3)
- SMAD3 (SMAD family member 3)
- SNX25 (sorting nexin 25)
- SPTBN4 (spectrin beta, non-erythrocytic 4)
- SUGCT (succinyl-CoA:glutarate-CoA transferase)
- TCP1 (t-complex 1)
- TESK1 (testis associated actin remodelling kinase 1)
- TMEM200A (transmembrane protein 200A)
- TNFRSF6B (TNF receptor superfamily member 6b)
- TNNC2 (troponin C2, fast skeletal type)
- TOMM5 (translocase of outer mitochondrial membrane 5)
- TOR1AIP2 (torsin 1A interacting protein 2)
- TPM1 (tropomyosin 1)
- TPM3 (tropomyosin 3)
- TPM4 (tropomyosin 4)
- TTLL4 (tubulin tyrosine ligase like 4)
- UBE2C (ubiquitin conjugating enzyme E2 C)
- UBQLN1 (ubiquilin 1)
- UQCRH (ubiquinol-cytochrome c reductase hinge protein)
- VSNL1 (visinin like 1)
- WSB1 (WD repeat and SOCS box containing 1)
- XTBD1 (XRN2 binding domain containing 1)
- YAP1 (Yes1 associated transcriptional regulator)
- ZDHHC12 (zDHHC palmitoyltransferase 12)
- ZMYM6 (zinc finger MYM-type containing 6)
- ZNF316 (zinc finger protein 316)
- ZNF496 (zinc finger protein 496)
- ZNF805 (zinc finger protein 805)
- ZNRD2 (zinc ribbon domain containing 2)
- ZSCAN31 (zinc finger and SCAN domain containing 31)
- ZSCAN32 (zinc finger and SCAN domain containing 32)

Down-regulated or lower (148):
TRAF3IP2 EPHA2 SAMD4A SHLD2 RNF13 HFM1 TTC31 ZC3H14 PRELID3B FTL EFCAB7 ALYREF ZNF124 ALDOA QTMAN ZNF136 KCTD13 STOM NME6 SLC19A2 TRIB3 LRRC49 POMT1 SOCS2 SIX5
DUSP7 PRKCG ATF3 KCNN4 GREB1 ZSCAN25 MINDY4 SCMH1 MOCS2 LYST SLC2A3 SPATA13 SLC39A14 PRKCH CRIM1 POLR2L PDE8A PCNX1 ZNF337 LEPROTL1 CTNNAL1 PPFIBP1 IFITM3 EMP3 NAPEPLD
PTBP1 FN1 GLI4 JAG1 HIVEP1 SYTL3 ARL15 FGA CPA4 SGSH PDP2 SPIDR PLXNA3 ZNF600 GPR179 EPOP DHRSX MARK4 CGNL1 ROR1 ZNF205 PLXNB1 TNFRSF12A ZC3H6 UBTD1
ENC1 F13A1 LTN1 AHR ZNF175 PIP ZNF444 BCL2L1 CCDC66 METTL22 ARHGEF17 SLC31A1 NFATC2 CD63 TRAPPC6A PRXL2C CHAC1 NAGS IFRD1 CTTNBP2 MBNL2 TMEM59 CAV1 SLC38A2 F3
WNT10B GLT8D1 PIM3 VKORC1L1 SLC6A6 MYZAP AZGP1 PPP2R5C ZNF22 CYP24A1 POF1B PDGFC BCL2L12 ABTB2 STARD4 ARHGAP22 ZBTB47 IER5L PSIP1 DTX3L SLC6A8 TBC1D13 NDFIP2 CCN1 CHKA
TRIB1 SLC19A1 PDIA4 TSPAN15 ARHGAP31 SYDE1 HELB BBS9 TMEM38B MYH15 VSIR MCTP2 SLC7A2 COL14A1 FSTL1 TMEM222 SF1 BCORL1 TNFRSF10D TSPAN33 PLD6 CDC42EP3 TAGLN
